Set: cyproterone-6806
Species: Homo sapiens
Database: Harmonizome dataset CMAP Signatures of Differentially Expressed Genes for Small Molecules
Set type: small molecule perturbation
Association: gene-small molecule associations by differential expression of gene following small molecule perturbation
Measurement: gene expression by microarray

Increased expression (99):
ADGRA2, AGPAT2, AHSP, ALDH7A1, APOC4, ATN1, BCL6, BIN1, CACNA1I, CCL27, CDCP1, CDH18, CDK13, CHST1, CLBA1, CLCN4, CLEC4A, CRTAC1, CRYGC, CSF1, CTSE, CYLD, CYP2D6, CYTH1, DDR1-DT,
DTX2, EFNB3, ENTPD1, F2RL2, FAM30A, FGF18, FPR1, FRZB, GLP2R, GNRH1, GUCY1A1, H4C5, HAS2, HYMAI, ICA1, IGL, IL1B, KDM4B, KHSRP, KIF21B, LAMC2, LLGL1, LMTK1, LOC100131532, LPL,
MAN2A2, MID1, MINK1, MMP14, MS4A1, MTMR7, NEDD4L, NF1, NFATC1, NOL12, NUDT7, NUP54, OAS1, ONECUT2, OR1D2, OVOL1, PDCD6, PLEKHA6, PLPBP, PLXDC1, PPP1R37, PSG6, PSORS1C1, RAVER2, REM1,
RNF122, RPL23AP32, RSU1, RUSC2, SAMD9, SDHB, SLC11A1, SLC48A1, SNTA1, SPRR2B, ST3GAL4, SULT1E1, TAF6L, TFF2, TNNT2, TP63, UNC13A, VAMP2, VPS13D, XYLB, ZBTB17, ZFP64, ZNF862, ZRSR2P1

Decreased expression (94):
- ABCC6 (ATP binding cassette subfamily C member 6)
- ABHD17B (abhydrolase domain containing 17B, depalmitoylase)
- AKR7A3 (aldo-keto reductase family 7 member A3)
- ALS2CL (ALS2 C-terminal like)
- APOD (apolipoprotein D)
- ARID3B (AT-rich interaction domain 3B)
- ARL15 (ARF like GTPase 15)
- ARRB1 (arrestin beta 1)
- ARRB2 (arrestin beta 2)
- ATAD5 (ATPase family AAA domain containing 5)
- BBS7 (Bardet-Biedl syndrome 7)
- BICRA (BRD4 interacting chromatin remodeling complex associated protein)
- BMP4 (bone morphogenetic protein 4)
- C14orf93 (chromosome 14 open reading frame 93)
- C1orf159 (chromosome 1 open reading frame 159)
- CARD8 (caspase recruitment domain family member 8)
- CCP110 (centriolar coiled-coil protein 110)
- CD2AP (CD2 associated protein)
- CDK3 (cyclin dependent kinase 3)
- CDR2L (cerebellar degeneration related protein 2 like)
- CEP85 (centrosomal protein 85)
- CHST8 (carbohydrate sulfotransferase 8)
- CLSPN (claspin)
- CYP1A1 (cytochrome P450 family 1 subfamily A member 1)
- DDIT3 (DNA damage inducible transcript 3)
- FBXL2 (F-box and leucine rich repeat protein 2)
- FBXO31 (F-box protein 31)
- FCHO1 (FCH and mu domain containing endocytic adaptor 1)
- FMO4 (flavin containing dimethylaniline monoxygenase 4)
- FRS2 (fibroblast growth factor receptor substrate 2)
- GCHFR (GTP cyclohydrolase I feedback regulator)
- GNB1L (G protein subunit beta 1 like)
- GPALPP1 (GPALPP motifs containing 1)
- GPD2 (glycerol-3-phosphate dehydrogenase 2)
- GPR27 (G protein-coupled receptor 27)
- GSTT4 (glutathione S-transferase theta 4)
- GTF2I (general transcription factor IIi)
- H4C3 (H4 clustered histone 3)
- H4C4 (H4 clustered histone 4)
- HAUS6 (HAUS augmin like complex subunit 6)
- IFI6 (interferon alpha inducible protein 6)
- IFIT1 (interferon induced protein with tetratricopeptide repeats 1)
- INO80D (INO80 complex subunit D)
- KCTD20 (potassium channel tetramerization domain containing 20)
- KLF2 (KLF transcription factor 2)
- KLHL25 (kelch like family member 25)
- LACTB2 (lactamase beta 2)
- LHX6 (LIM homeobox 6)
- MAP3K1 (mitogen-activated protein kinase kinase kinase 1)
- MAST3 (microtubule associated serine/threonine kinase 3)
- MBIP (MAP3K12 binding inhibitory protein 1)
- MCOLN3 (mucolipin TRP cation channel 3)
- METTL16 (methyltransferase 16, RNA N6-adenosine)
- MFF (mitochondrial fission factor)
- MTMR11 (myotubularin related protein 11)
- NEAT1 (nuclear paraspeckle assembly transcript 1)
- NFE2L3 (NFE2 like bZIP transcription factor 3)
- NT5E (5'-nucleotidase ecto)
- NUP62CL (nucleoporin 62 C-terminal like)
- PARD6A (par-6 family cell polarity regulator alpha)
- PCDHB3 (protocadherin beta 3)
- PHC1 (polyhomeotic homolog 1)
- PIM2 (Pim-2 proto-oncogene, serine/threonine kinase)
- PLA2G4C (phospholipase A2 group IVC)
- PLCG2 (phospholipase C gamma 2)
- PPIP5K2 (diphosphoinositol pentakisphosphate kinase 2)
- PRICKLE3 (prickle planar cell polarity protein 3)
- PRR4 (proline rich 4)
- PTCD2 (pentatricopeptide repeat domain 2)
- QTRT1 (queuine tRNA-ribosyltransferase catalytic subunit 1)
- RIPK1 (receptor interacting serine/threonine kinase 1)
- RP2 (RP2 activator of ARL3 GTPase)
- SAYSD1 (SAYSVFN motif domain containing 1)
- SCGB2A2 (secretoglobin family 2A member 2)
- SERPINE2 (serpin family E member 2)
- SH2D4A (SH2 domain containing 4A)
- SLC38A12 (solute carrier family 38 member 12)
- SLC67A1-AS (SLC67A1 antisense RNA)
- SLC8B1 (solute carrier family 8 member B1)
- SNHG20 (small nucleolar RNA host gene 20)
- SSBP3 (single stranded DNA binding protein 3)
- TAOK1 (TAO kinase 1)
- TMEM121 (transmembrane protein 121)
- TMEM267 (transmembrane protein 267)
- TRABD (TraB domain containing)
- TRPV1 (transient receptor potential cation channel subfamily V member 1)
- UFSP2 (UFM1 specific peptidase 2)
- XK (X-linked Kx blood group antigen, Kell and VPS13A binding protein)
- ZBTB25 (zinc finger and BTB domain containing 25)
- ZBTB48 (zinc finger and BTB domain containing 48)
- ZFP30 (ZFP30 zinc finger protein)
- ZKSCAN3 (zinc finger with KRAB and SCAN domains 3)
- ZNF286A (zinc finger protein 286A)
- ZNF492 (zinc finger protein 492)
